Set: A549 BISINDOLYLMALEIMIDE IX 10NM 72H
Species: Homo sapiens
Database: Enrichr library Sciplex Drug Perturbation Signatures 2025
Set type: genes differentially expressed after treatment with a drug or compound
Resource: https://jaspar.elixir.no/

Up-regulated or higher (499):
MYRF, NUP107, IGFBP3, ANKMY1, SKIL, PNISR, RBM23, PIP5K1A, MTA3, GRID1, IPO7, EIF4B, B4GALT1, TCEA1, BASP1, TASP1, CATSPERB, ARF4, SEL1L3, NOP53, UGGT2, RPS9, GPBP1L1, RPS24, SYTL2,
RERE, NUMB, DNMT3A, DNAJC7, KDM3B, EEF2, AKAP12, TLE5, LOC102724023, MMAB, ATXN3, PLAUR, HMGCS1, TMPRSS4, ARIH1, DGKD, NOSTRIN, FNDC3A, RABGAP1, SERPINA2, NAMPT, TC2N, CARS1, IGF2BP2, NRG1,
LPGAT1, BICRAL, SLC22A3, SANBR, NSUN4, RBPMS, ZCCHC7, ZNF780B, TP63, DNAJC22, BAIAP2L1, SMAD2, LGALS3BP, SHLD1, DUSP5, SVIL, DENND5A, CA12, TFPI, CST1, APTX, DKK1, ATXN2, ACSL3, PACS2,
LIPH, ERBB2, SUCO, PRPF6, GMDS, PDE4B, STRBP, GNG12, PHLDB2, UBA52, ZNF638, DSCAM, YARS1, SLC35F5, SSR1, ATXN1, MYO1E, SRP54, OGFOD3, R3HDM2, DIP2C, TMOD3, CPEB4, CYB5B, VOPP1,
PCM1, TMEM41B, LRP1B, FAM107B, TM4SF20, USP36, SLC12A6, NBAS, DIXDC1, USP53, NEB, ACOT7, PIAS1, MON2, MAPRE1, MAPK1IP1L, MRPL13, ARF1, LGR4, RPL37A, MTMR12, GDF15, RPL4, DZIP1, RPS5,
KLF10, GIGYF2, TCERG1, WSB1, MICU1, NRDC, ACTR2, TLK2, ZMYM2, SPNS1, UBE2H, PAPSS2, PPFIA1, ACAD10, NR4A3, THOC2, RHPN2, IGBP1, PCNP, PPIB, TTC27, SMOC1, KIF13B, UACA, GULP1,
SCFD1, KIF3C, CRLS1, FN1, MBD5, NFAT5, SHANK2, NR4A2, RPS16, SFSWAP, PMEPA1, GABARAPL1, CDR2L, MTUS1, CMTM8, VCAN, KYNU, ABCC3, PAQR5, RPS6KC1, HDAC4, SLC41A2, PUM2, THADA, USP47,
PER2, USP8, BAG1, SYT17, PTPRM, GPRC5A, ACTG1, CNOT2, NFX1, ZSWIM5, TPM4, POLK, RIOK3, RBM3, PAPPA, MAP3K4, NT5C2, EHBP1, PHF14, VPS13A, SRFBP1, PDE10A, RPL15, HNF1A, LRMDA,
MMD, VEGFB, MGLL, ELF2, TMEM117, TBCK, PDIA3, APPL2, ABLIM1, FBXL4, AGAP1, AGFG1, TAPT1, TMEM65, ACACA, BRWD3, GLB1, HELLS, MAP3K14, YME1L1, PARP4, NFE2L2, USP34, RAB1A, SLC23A1,
TMC7, GNB1, COMT, SKP1, CALU, TFG, LIMK1, TSG101, LUC7L, OGA, PRTG, MCU, PKP4, APLP2, GPRIN3, RPL28, COPA, RBM6, CSNK1D, RPL3, SYT1, SEC24D, CACNA1D, RPS6, FOCAD,
MYADM, RIC8B, BTRC, IPO9, HNRNPA1, NVL, YIPF5, UBXN7, SATB2, PPM1B, TPD52, ARFGEF2, PLEKHA5, SLC25A37, MORF4L2, TSPAN14, CCDC125, WDFY2, ADIPOR2, TXNL1, TAF2, CHD9, WDFY3, ZNF346, TNKS,
SMIM14, IARS1, YIPF4, DCAF10, ARHGAP17, CCDC68, CERT1, ATE1, PCCA, MPHOSPH10, YWHAZ, SPPL3, KDM2A, FBXO11, CD55, ANXA5, STOM, PIK3CB, RNF19A, MECP2, WASF2, PTPRK, KLHDC10, TRAP1, PON2,
RPLP2, AKT3, SNAP25, MYO9A, MGRN1, PLD3, OPHN1, ERBB3, ST8SIA4, PHKA2, WAPL, FGL1, TUBD1, DSCAML1, CAMK1D, IGSF1, ANK3, DENND5B, GBE1, UBN2, NBEA, MARK3, TXNRD1, MAP4, ST6GAL2,
RIN2, NCOA3, TULP4, FOSL1, IP6K1, TTLL10, ARHGAP42, RC3H2, PABPC1, PRPF8, CYP20A1, ETF1, ERRFI1, CYP24A1, CNTNAP3, DENND4A, AGO3, LARGE1, WDR73, IREB2, MUC5AC, KRIT1, RALGAPA2, INO80D, KIAA1671,
SEC31A, EPS15, NPAS2, TRAK1, HGSNAT, PPP1R12A, CNNM2, FOXK1, NECTIN2, ST3GAL3, SPATS2, HDAC8, PRKAG2, AP2A2, TXNDC15, DNAAF9, MUC5B, FAM135A, EGR1, TBC1D8, NR4A1, CUL3, GPCPD1, TACC2, LRRC20,
MIPOL1, CHD6, LMO7, NIPSNAP2, MICU2, LHPP, P3H2, PIBF1, GOLGA4, IQCK, SOS1, PAN3, LDLRAD4, KPNA1, ULK2, TAF15, RPS4X, CYTH1, CSGALNACT1, CYP3A5, PACS1, SREK1, NKAIN3, ELF3, STXBP1,
NOP58, MYO1D, EIF2S3, EHMT1, FGB, DAPK1, MDM2, MTHFD1L, RPLP0, NCOA7, KIDINS220, NRP1, RPSA, SDCCAG8, CEP290, PCMTD1, CASK, UBE2R2, NCOA1, PTK2, ARHGEF28, SRC, ZNF652, PHF21A, ZFC3H1,
SNX5, MEF2D, SLC38A2, PM20D1, CP, FBXO17, UBE2D3, DIAPH1, POLR1D, FAM120B, C5, TANK, GRAMD1A, ABHD3, PDLIM5, GOLM1, ZBTB20, LGALS12, PRKD1, SLC25A2, EXT1, FGG, RPS23, PECR, MAP7,
ARHGEF3, EEF1A1, C1RL, SLC7A11, FERMT2, RPL13A, PRKCSH, AGR2, EIF2AK3, HIP1, DPY19L1, WDR11, P4HB, RAP1B, YBX3, OSBPL10, SLC2A3, CNKSR3, USP33, PPA2, XPOT, PRKX, ERI3, PIGU, WDR26,
BNIP3L, ARHGAP12, PCOLCE2, CLNS1A, PDK4, DSTN, TMEM156, LAMB1, STK39, TMEM63A, AGPS, RPS6KA3, CCDC57, PDE7A, PLEKHA7, SEC23A, KIAA0319L, BMPR1B, RNF145, PHLPP1, ALCAM, RPL8, TRPC1, ETS2

Down-regulated or lower (500):
AAGAB, ABCC1, ABCC2, ABCC4, ABHD17C, ABTB2, ACTN1, ACTN4, ACTR3, ACTR3B, ADAM10, ADAM17, ADAM9, ADGRL1, AFF1, AFG2A, AHNAK, AHNAK2, AKR1B1, AKR1B10, AKR1C1, AKR1C2, AKR1C3, ALDH1A1, ALDH3A1,
ANKFY1, ANKLE2, ANKRD11, ANLN, ANP32A, ANTXR1, ANXA1, ANXA4, AOPEP, AP2S1, APPBP2, ARHGAP21, ARHGAP26, ARHGDIA, ARID2, ARID4B, ARL15, ARL4C, ARMH3, ARPC4-TTLL3, ASPH, ASPM, ATF7IP, ATG7, ATP1B1,
ATP2B1, ATP6V0A1, ATP9B, AVL9, BAZ1A, BCR, BIRC6, BLTP1, BLVRB, BMPR1A, BPTF, BRCA1, BRCA2, BRD10, BRD4, BRI3BP, BRIP1, BSG, C2CD3, CALD1, CALR, CAMSAP2, CANX, CAPNS1, CCDC138,
CCDC47, CCDC88A, CCND3, CCNY, CCT4, CD320, CDC42BPA, CDK5RAP1, CEACAM6, CEBPZ, CENPF, CENPP, CEP170, CERS6, CHCHD2, CKAP4, CLASP2, CLIP1, CLIP2, CLN6, CLSTN1, CLTC, CLU, CNNM1, CNPY2,
CNTN1, CNTNAP3B, COL26A1, COMMD1, COMMD10, CORO2A, COX8A, CPLX2, CRTC3, CSE1L, CST3, CTDSPL2, CTNNA1, CUX1, CXXC1, CYFIP1, CYRIB, DCAF6, DCAF7, DCTN2, DDHD2, DDX46, DENND1A, DHDDS, DIAPH3,
DNAJC5, DNM2, DOCK10, DOCK5, DST, DTL, EGFR, EIF2AK1, EIF2S1, EIF3A, EIF3L, EIF4A3, EIF5AL1, EIF5B, EMC10, ENAH, ENO1, EPB41L1, EPB41L4A, EPG5, EPHA6, EPHX1, EREG, ERGIC1, ERH,
ESCO1, ESYT2, EXOC5, EZH2, FADS2, FAF1, FAF2, FAM13B, FAM169A, FANCI, FBXL18, FDFT1, FGD4, FGFR4, FHIT, FLNA, FLNB, FNDC3B, FOXK2, FOXN3, FRMD3, FTL, FXYD5, G3BP2, GALNT1,
GAPDH, GCLC, GCLM, GFM1, GGT7, GLG1, GNPDA1, GOT2, GPATCH2, GPATCH4, GPC6, GPD2, GPHN, GPX2, GRAMD1B, GRB2, GSK3B, H3-3B, HACD3, HAUS6, HEATR6, HECTD1, HERC4, HIBADH, HMGB1,
HNRNPH1, HNRNPU, HPCAL1, HSP90AA1, HSP90AB1, HSP90B1, HSPA4, HSPD1, IGF2BP1, IGF2BP3, ILKAP, INPP4B, INSR, IQGAP1, IQGAP2, IWS1, KANK1, KANSL3, KARS1, KAT6A, KCMF1, KCNAB2, KDELR1, KDM5B, KIAA1958,
KIF13A, KIF18A, KIF18B, KIF4A, KMT2A, KMT2C, KPNA2, KPNB1, KRT18, KRT7, KRT8, KRT81, LAMC1, LARP1, LARP4B, LBR, LDHA, LIN9, LOC112694756, LRBA, LRIF1, LRP6, LRPPRC, LUC7L3, MAGT1,
MAML2, MAML3, MAP2K4, MAP3K21, MAPK10, MCM4, MED13, MED13L, MGST1, MINK1, MKI67, MLEC, MLXIP, MMS22L, MORC4, MPDU1, MPG, MTBP, MTHFD1, MUSK, MYCBP2, MYOF, N4BP2L2, NAP1L1, NCAPD2,
NCAPG2, NCOR2, NDUFB9, NEDD4, NFIA, NIPBL, NIPSNAP1, NLK, NOTCH3, NQO1, NR6A1, NRCAM, NSD2, NUCKS1, NUP205, NUP62, NUP88, P2RX4, PA2G4, PARD3, PARD3B, PBX3, PCDH9, PCDHB16, PCED1B,
PDCD6IP, PDE3A, PDE7B, PDIA6, PDZD2, PDZD8, PEMT, PES1, PFN1, PGRMC1, PHACTR4, PHB1, PHF20, PHIP, PIGB, PKM, PKN1, PKN2, PLEC, PLEKHA6, PLEKHH2, PLOD1, PLP2, PLPP2, POLE2,
POLR1A, POLR2L, PPARG, PPP1CB, PPP1R21, PPP1R9A, PPT1, PRELID2, PRG2, PRKACB, PRKCA, PRKD2, PRKDC, PRNP, PRPF40A, PRR11, PSMA4, PSMD11, PTGES2, PTMS, PTP4A1, PTPN12, PTPRG, PTPRJ, PUF60,
PYGB, R3HDM1, RAB10, RAB3GAP1, RABEP1, RABL6, RAD21, RAD51B, RAPH1, RBFOX3, RBL1, RBM47, RCC1L, REV1, RICTOR, RNASE12, RNF149, ROCK1, ROCK2, RORA, RPL18, RPN2, RRM1, RSBN1L, RTN4,
RTTN, S100A10, S100A4, S100A6, SAE1, SCD, SEC24B, SEMA3A, SEPTIN9, SERINC5, SERPINE1, SETBP1, SETD2, SETD5, SF3B2, SGCD, SGMS1, SH3PXD2A, SIK3, SINHCAF, SIPA1L3, SLC12A2, SLC35B4, SLC35D2, SLC35F3,
SLC39A11, SLC3A2, SLC45A4, SLC7A5, SLMAP, SMAD3, SMARCC1, SMC6, SMCHD1, SMIM44, SNX17, SNX25, SOCS6, SON, SORT1, SPECC1, SPIDR, SPPL2A, SPTBN1, SQLE, SQSTM1, SRGAP1, SSH2, STAT5B, STX8,
STXBP4, SUMO2, SUPT6H, SURF4, SYNGR2, TADA2A, TANC1, TBC1D22A, TBC1D5, TCF12, TCF7L2, TCOF1, TEAD1, TFAP2A, TGFB2, TGIF1, TGOLN2, THSD7A, TIMM50, TJP1, TKT, TLK1, TLN1, TM4SF1, TMBIM6,
TMCC1, TMED3, TMEM245, TMEM51, TMPO, TNRC6B, TNS3, TOP2A, TOPBP1, TPGS2, TPI1, TPM2, TPM3, TPR, TPX2, TRIO, TTL, TUBA1B, TUBB, TUBB4B, U2SURP, UBASH3B, UBE2D2, UBL4A, UBR5,
UGDH, UNC13A, UNK, UQCC1, UQCRFS1, USP32, VDAC1, VEZT, VPS13B, VPS37A, VPS53, VRK1, WDR20, WDR59, WNK1, WWOX, XIAP, XPO1, ZFHX3, ZFYVE16, ZMPSTE24, ZMYM4, ZNF609, ZNRF3, ZSWIM6
